Organism: Homo sapiens
Source: Enrichr library LINCS L1000 Chem Pert
Set type: genes differentially expressed after treatment with a drug or compound
Resource: https://clue.io/

Up-regulated or higher (68):
JUN TRIM13 PTPRF ZNHIT6 DLGAP4 CDK16 CASC3 CLPX CASP10 MSH6 DLEC1 GNB5 CFAP45 ZP2 DICER1 GNAI3 NIPSNAP1 ARHGAP28 ADSL AKAP13 EP400 ZNHIT1 DLGAP1 GMNN CEP76
IGHM ZWILCH CASQ2 IGFBP1 ZRSR2 CRISP1 PSMA2 ASS1 ZNRF4 FAIM IPO13 DNAJC9 CDC20 ZNHIT3 ADH5 COL1A1 GREM1 ZNF586 SLC27A3 C5 CDK2 BCR CIZ1 ASRGL1 ZWINT
EDA BAX CA12 ARL6IP1 CLCNKB ZNF93 ABL1 PTGER4 VPS26C ZNF84 ZPBP CBFA2T2 CHRDL1 CCL25 CLTA NOTCH1 MAIP1 CPNE1

Down-regulated or lower (16):
- TBC1D9 (TBC1 domain family member 9)
- FGFR3 (fibroblast growth factor receptor 3)
- ABHD2 (abhydrolase domain containing 2, acylglycerol lipase)
- WASHC3 (WASH complex subunit 3)
- AHNAK (AHNAK nucleoprotein)
- ALDH6A1 (aldehyde dehydrogenase 6 family member A1)
- TANC2 (tetratricopeptide repeat, ankyrin repeat and coiled-coil containing 2)
- CEP85 (centrosomal protein 85)
- TBC1D1 (TBC1 domain family member 1)
- CDV3 (CDV3 homolog)
- AP3S2 (adaptor related protein complex 3 subunit sigma 2)
- HOXB8 (homeobox B8)
- ADRA1A (adrenoceptor alpha 1A)
- HNRNPH2 (heterogeneous nuclear ribonucleoprotein H2)
- GABRR2 (gamma-aminobutyric acid type A receptor subunit rho2)
- SOX11 (SRY-box transcription factor 11)

Gene set: CPC006 VCAP 6H-niguldipine hydrochloride-10.0
